Screen: Cell-essential genes in NCI-N87
Species: Homo sapiens
Database: BioGRID ORCS
Description: To identify gene hits at an FDR < 0.05, ORCS estimated FDRs for the CERES Avana dataset using customized gold-standard positive and negative sets of genes. The custom positive set included genes essential in at least 90% of cell lines in both the CERES Avana dataset (PMID:29083409) and the 10 lines included in Bertomeu et al. (PMID:29038160). The custom negative set included genes essential in zero cell lines from one of the two datasets and in <=10% of the other dataset.
Cells: NCI-N87 (Gastric Cancer Cell Line)
Setup: Timecourse, 21 Days
Phenotype: cell proliferation
Library: Avana (CRISPRn, knockout, Cas9)
Format: Pool, negative selection
Genes scored: 17670
Analysis: CERES
Hit criterion: Score.2 (FDR) < 0.05
Study: Meyers RM (2017), PMID 29083409

Hits (1286):
PSMB3, WEE1, TBC1D3C, RAN, POLR2L, EEF2, PCNA, RPL23, RNPC3, PSMB6, RRM2, RPL37, CHAF1B, SS18L2, PSMA3, PSMA1, PSMD7, RPS20, PSMA6, RPL12, HAUS1, SNRNP200, PRELID1, BUB3, POLR2J,
CDC45, SAP30BP, FAU, CHMP6, CDC23, RPS29, DHX8, BCL2L1, CRNKL1, PSMB4, TXNL4A, WDR82, VPS25, RPL4, SARS1, POLR3A, KPNB1, PUF60, ANAPC11, DDB1, DDX41, ATP6V0C, CDC27, SFPQ, PRPF8,
FARSB, COPB1, PLK1, EIF2S1, POLE2, YRDC, RPL9, RBM22, MYC, GINS1, SNRPB, HNRNPK, SRSF7, DONSON, AARS1, POLR3B, LUC7L3, SNRPA1, THAP1, KIF11, VCP, BUD31, DYNLRB1, CDC123, RPL10A,
RPL18, PSMA5, CDC20, SF3A1, RPA2, DAD1, PSMD14, PCF11, SF1, COPS6, SNW1, H3C15, UBL5, ANKLE2, ETF1, POLR2B, WDR43, RPL8, MED11, SNRPD1, NCBP2, HNRNPC, GINS2, PRPF19, SUPT6H,
RPS11, YKT6, LSM2, SF3B5, SNRPE, POLR1C, COPA, NIP7, ZNHIT2, PCBP2, POLR2A, TMED7, SUPT5H, BRF2, TARS1, TRAPPC1, PTPN23, BRF1, PSMD3, PSMD6, RPAIN, RACK1, CDK1, SRSF2, EIF5,
DTYMK, PAFAH1B1, RPL5, CCT3, RPL24, PSMA7, PSMB5, PSMB2, RPA1, TRAPPC4, CLTC, NUF2, GTF2B, RPP21, XAB2, COPG1, RNGTT, SF3B4, ATP6V0B, SRSF11, CDC5L, PCBP1, CPSF4, RPL32, DHX37,
POLR2C, BUD23, PPP1R2, PRPF38B, DTL, RAD21, RBM39, ANAPC2, PSMD4, PSMC5, FMC1-LUC7L2, CDC16, NUP93, SPC24, CDC6, RRM1, MCM7, SMU1, SBDS, ATP6V1A, EPOP, FCF1, NCAPG, VARS1, RPS19,
SCFD1, RPLP0, ATP2A2, COPB2, HSPE1, ZPR1, ZMAT2, SART1, RUVBL2, NUDT21, SNRPF, NUS1, SLC7A6OS, RUVBL1, PSMC3, PSMA2, RBM8A, CCT4, THOC1, GPN3, CDC7, RPS13, DCTN6, ATP6V1F, RPS8,
SNRPD2, LRR1, XPO1, DNAJC17, SEC61A1, RSL24D1, NUP43, RPL27, RPL11, POLR2I, DUT, SMG1, DYNC1H1, SDE2, GPN1, CTCF, RPS3, YARS1, CENPW, CHERP, RPS9, TBCC, CSNK2B, CDCA8, TBC1D3H,
RPS18, GINS3, MED30, SMC2, NFS1, POLR3K, TSR1, SRSF3, DHDDS, SYS1, INTS11, YJU2, TNPO3, EIF4A1, MASTL, PABPN1, CAPZB, SLC39A7, SNIP1, HSPA9, GPN2, CDT1, CHMP2A, U2AF2, PDRG1,
RPL36, PSMD11, XRCC6, RPL26, NACA, NARS1, MMS22L, GEMIN5, COPE, MRPL21, RPS16, TICRR, RPAP1, CFAP298, SNAPC1, TIMELESS, TSG101, RPL17, SSRP1, SCAP, EIF3B, GUK1, SNAPC3, POLR3F, DDX49,
POLR2D, ARIH1, BCLAF1, CPSF1, SF3A2, IK, RPS6, SSU72, PLA2G10, NEDD8, PMF1, CIAO3, TRAPPC8, CDK7, DDX47, RPS28, RPL7, UBR4, PMPCA, ST20-MTHFS, UPF1, YPEL5, DBR1, LTO1, DDX56,
MFAP1, ESPL1, ZBTB11, TRRAP, RBM25, RPL31, NXF1, PSMA4, SBNO1, UPF2, SRBD1, DDX27, ACTR2, EEF1G, COPS5, CACTIN, GSPT1, SNRPG, KIF18A, SF3B3, RPL37A, ERBB2, SEM1, ISCU, OSGEP,
TPX2, TRMT112, RPL35, WBP11, RPS27A, RPL15, MAK16, TMEM167A, KARS1, NPAT, IPO7, TOMM22, ZNF830, ERH, BIRC5, CLNS1A, TOP3A, RGPD6, HSPA5, GTF2A1, RPL6, PRPF38A, U2AF1, TOMM40, PSMD12,
EIF3G, QARS1, SMN2, PPP1R15B, PPP1R11, NSA2, PSMC2, POLR3H, YARS2, DNAJC9, NEDD1, PSMG3, RPL19, COX17, RABGGTA, RACGAP1, DPAGT1, PSMG4, AHCTF1, FIP1L1, NUTF2, NRDE2, TAF6, SRP72, PFDN2,
SF3A3, SRP19, COG3, RPS15A, GRB2, VPS13D, TCP1, SF3B1, YJU2B, RBBP5, ALG11, SNAPC2, RPL7A, PPWD1, MIEN1, SEC13, VPS41, POLR2E, PHF5A, CHORDC1, NUP205, SMC4, WDR75, PRIM1, MTREX,
CHD4, URB1, INTS3, NSF, KCMF1, EXOSC6, NUP88, RFC3, MTBP, MED8, TUBGCP2, TINF2, POLE, PRPF6, ALG2, SRP54, PAXBP1, ARCN1, LSM8, GRPEL1, ANAPC1, ARMC7, TXN, CCDC86, ATP6V1G1,
RPS3A, NDC80, UTP20, MAGOH, SNRNP25, DYNC1I2, AKIRIN2, NOP2, SYF2, SUPV3L1, ELP3, EIF2B3, RBM48, PRPF31, CKAP5, RAB4A, PRKRA, RPL3, RPS25, RPS24, RIOK1, RPL14, PMPCB, PPP1R8, GTF2E2,
ROMO1, ZNF407, DHX15, TOP2A, EIF4A3, RRN3, FAM86B1, BORA, DARS1, RPN1, CMTR1, HYOU1, USP8, NUDC, MARS1, RPL23A, PHB1, RPL27A, KAT8, MCM4, CNOT3, EIF3CL, SPC25, MCM5, RPL13,
STX5, ATP6V1B2, POLR2G, CCND1, NCAPG2, NDUFB6, SNRPD3, AURKA, FBL, RRP15, NUP133, MRPL57, CHAF1A, EIF1, HAUS6, POLR2K, SRP14, DNM2, INTS5, ORC6, SLU7, CWC22, PELP1, WARS1, DDX24,
SON, ESF1, HARS1, POLA2, RBM17, TRAPPC3, CUL1, CSE1L, MIS18A, TTI2, ACTL6A, ELOB, RIOK2, RAE1, UFD1, COPS3, GTF3A, ANAPC5, UBTF, NIFK, DDX55, SAP18, INTS9, CPSF2, CENATAC,
PSMD13, TUBG1, TOPBP1, NELFB, PSMD1, MRPL4, HEATR1, KIN, RPS17, LSM7, EIF3M, FBXO5, RABGGTB, SNRNP27, NOP10, TAF5, ECD, PRC1, AURKB, EIF1AD, HAUS4, CLP1, MRPL27, VPS51, EBNA1BP2,
NOP56, ELP5, LAMTOR4, PSMB1, EIF3A, PAM16, GTF2H4, NDUFA6, HAUS5, POLR1A, POP5, TUT1, NFYC, DPH6, BUD13, PSMC6, PNN, H3C13, ELOVL1, RNPS1, RPL38, EXOSC3, SNAPC5, PDAP1, PSAT1,
RGP1, PI4KA, NDE1, BUB1B, CRCP, PPP1R10, TAF7, ARL2, MRPS23, THOC7, EEF1A1, RBAK-RBAKDN, ELL, CARS1, UTP4, ACTR10, KANSL3, DDX23, WDR5, XRN2, PSMD2, KRI1, RPS15, CDC73, MZT1,
TSEN54, EMC3, MYBL2, SNUPN, SENP6, SUPT16H, GNL2, RPAP3, UBE2M, CHMP7, CIAO1, WDR77, RPS14, RAB6A, SNRPC, STX18, EIF5A, DHPS, INTS7, SNAP23, PWP2, LSM6, WDR46, ESS2, WNK1,
PGS1, ANAPC4, VIRMA, RCC1, SEH1L, KLF5, COX7C, RAB11A, ZPBP2, PHB2, RNF4, HAUS8, CSTF1, UBAP1, ZMAT5, SOD1, NAPA, MRPS34, MTOR, SUMO2, RFC2, PRPF4, ATP5F1E, EIF3I, MCM2,
NUP98, VPS33A, MED17, USP36, ARL4D, THOC3, FOXD4, NOP16, RBM42, MARS2, RIC1, TRAPPC11, EPRS1, NRF1, TERF2, MRPL54, LONP1, GPS1, H2BC11, MAD2L2, METTL16, FAM133B, PDCD2, NDUFS5, MDN1,
MRPL53, BRIX1, OR4F4, NHLRC2, HNRNPU, PKMYT1, TIMM44, TMED2, UQCRQ, CDC42, TTC1, KTI12, RPS12, SGO1, MRPS21, CHCHD4, CDC37, SFSWAP, ERCC2, TANGO6, RPAP2, EIF3E, MOK, SUGP1, CDK11A,
POLD3, SRSF1, ATP6V1E1, GGTLC2, CASC3, ELAC2, KRTAP4-2, DDX54, NOC4L, UTP15, PGAP3, HINFP, ISY1, GGNBP2, PRPF3, CCT8, INS, DCTN5, STON1-GTF2A1L, DPH3, CHMP4B, HSPD1, CIAO2B, POLR1B, MRPL38,
CYC1, ATP5MF, USP7, MED4, GTF2A2, FBXO47, IARS1, CTR9, HAUS3, CNIH4, NSMCE3, SMG5, MRGBP, GOSR2, RPP40, WDR1, AIRIM, SF3B6, PLK4, SNU13, DDX42, CDCA5, TAF8, TIMM10, COQ4,
RBM14, TBL3, VPS28, RPLP2, EIF4G2, CCT2, GTF2F2, ATP6V1D, KANSL2, EEF1B2, EFL1, SDHD, CCDC59, COPS8, LYRM4, MRPS5, UQCC1, INTS4, ELP6, H2BC13, CSTF3, MED28, ELP1, MED1, RPA3,
RPL18A, PFN1, TUBB, SNRNP35, NPIPA1, SPOUT1, CTDP1, SETD1A, NCAPD3, EXOSC8, CNOT9, NAE1, PSMG2, RMP64, TRAPPC5, RBM28, CWF19L2, AQR, ABHD11, PRPF40A, ACIN1, PTPA, NUP85, PPP1R12A, TRNT1,
MRPL33, U2SURP, POLD1, GINS4, DSN1, PPIL2, POLR3D, LSM4, MRPL9, BYSL, MRPL12, CHCHD1, RUMY2, WDR83OS, SIN3A, NOP58, PPP1R7, MIS18BP1, SIVA1, MRPS24, EWSR1, NDUFB4, KRT17, SMC3, SNAP29,
SCD, DET1, SRSF6, COPS9, NLE1, SLBP, GTF2E1, LPA, EXOSC4, RBBP8, MEPCE, UBE2H, RPS21, KMT2D, CCDC174, UBA2, MRPS6, WDR25, MNAT1, YY1, NDUFA5, WDR12, MCM3AP, TIMM23, COPS4,
GSTT2B, MED26, LETM1, MED22, ARGLU1, ECT2, IARS2, POLR3C, IFITM3, PIK3CA, PFDN6, MTPAP, PRMT5, ANAPC13, GARS1, TTI1, SNRNP70, PLRG1, ABHD13, MRPL10, CEP192, COX5A, PELO, GTPBP4, PSMG1,
TPT1, LRPPRC, NOL10, HNRNPH1, NCBP1, TBCB, COX5B, POLR2H, ZBTB35, MRPL41, NMD3, ERAL1, WDR7, NDUFB8, RPN2, SNRNP48, MRPS7, MRPS11, SLC39A10, RPS5, SNF8, WDR74, HARS2, CCNA2, BANF1,
TIMM13, XPO5, URI1, DMAP1, MLST8, RPS2, POLR3E, WDR4, SDF2L1, TUBB8, EIF2B5, CINP, HDAC3, EFTUD2, YEATS4, KAT5, MRPL14, CMPK1, OSTC, TSC22D2, RINT1, SETD2, TMA16, BDP1, CDC26,
CPSF6, GBF1, ISCA2, OR4K1, ZRANB2, PPP1CA, NOTCH2NLA, PES1, TAF10, PTCD3, GGPS1, HNRNPCL1, SRPRA, NDC1, RARS2, GOLGA8K, COG2, CDK9, VHL, BCL9L, ELOA3BP, POLR1F, KLC2, LST1, IPO13,
HSD17B12, COPZ1, ATP5ME, CUL2, NAA15, GSDMB, NPLOC4, CFLAR, CHMP5, OTOP1, POLR2F, CHEK1, SPDL1, SAE1, SACM1L, ADRM1, ATP6V1H, TADA2A, KRTAP5-7, COG6, PPP1CB, YAE1, PRELID3B, TBCA, BOP1,
EMC7, EP400, EEF2KMT, UQCRFS1, NELFA, PPAN, ANKRD20A2P, ZNF492, BRD4, SGF29, RTTN, INTS1, RAD17, DDX19A, TLN1, WDR70, NOL9, TOMM20, PAF1, RPS23, DDX59, DBF4, NOCT, MOCS3, WDHD1,
SRSF10, ZBTB17, CLSPN, EIF2B1, ATL2, ZNG1B, GOLGA6L1, PPIL4, NCKAP1, C2orf68, ORC1, PPP2CA, USP5, NUP153, KRAS, ABCE1, LSM3, KIF23, KIF14, GMNN, NUP54, EIF6, LTV1, FASTKD5, ZBTB7A,
NEMF, MED6, CCNK, ZFC3H1, NAA50, HYPK, LSG1, MRPL43, TACC3, TUBGCP4, E4F1, GET3, VPS18, MRPL34, URM1, ICE1, RHOF, SMG6, GIGYF1, NAGLU, SMARCB1, TUBGCP5, CLUH, NOP14, NUP35,
NUP155, PABPC1, TUBGCP3, WDR26, SMIM7, INTS8, OR11H1, CNOT1, ACTR8, MRPS16, NUP214, RPF1, HOMER3, DICER1, EPC2, TFB2M, SULT6B1, NTF3, MRPL18, SEC16A, SRFBP1, EIF2B2, GSDMD, TTK, RPL7L1,
FDX1, EMC1, DHX16, TPR, ABHD2, BMS1, CCNH, HOXC10, IPO11, DDX11, TMEM258, STAMBP, DDX51, TMEM240, SPCS3, MAD2L1, ZMYND8, SYMPK, ALG14, RICTOR, PPP4C, SF3B2, ATP1A1, RNMT, RSRC2,
KLHL11, RASL10A, MED31, P3H4, POLR1H, MRPL1, NOC3L, INTS6, SLIRP, MGAT1, SRCAP, ZNG1C, NDUFA11, ZNF253, LINC02875, DDX46, RPSA, DCTN2, RANBP2, HDAC4, NFKBIE, ZNF207, TONSL, CDK12, CAPS,
ALG1, EIF2B4, RBM15, ATR, RNF40, RPS27, KNL1, TFRC, NRBP1, ZNF254, MPHOSPH10, RRS1, TWF1, TMED9, CDK2, UTP11, RFC5, MTRNR2L8, IGFBP3, RPL34, FOXD4L6, NUP107, LENG8, EIF2S2, MVK,
SASS6, ATP5MK, PFDN1, RTCB, KBTBD2, UTP18, SOD2, SDHAF1, SMNDC1, TERF1, DDX10, CENPA, COG8, TBCD, AAMP, UBC, NOL6, SEC61G, AFG2B, DHX36, ATF4, TRAIP, SLC25A10, DYNLL1, RDM1,
MRPL39, LRRC3C, PDE12, H2BC18, AFG3L2, RPS7, COG4, RFT1, EIF3D, KRABD5, AHCY, LCE1C, NDUFB10, PABIR1, ALYREF, SRRT, RPL17-C18orf32, DRG1, EXOSC7, ICE2, ABCF1, SARS2, YTHDC1, CTU2, CDC40,
TMEM97, MRPL49, ING3, GEMIN6, EMC4, ZDHHC7, NCOA5, NPB, CCNL1, DNAJA3, RRP12, FRG1, UBA3, GEMIN4, ATP5F1B, RNF181, SRRM1, ZNF574, NDUFA2, MT2A, TUBB4B, GLE1, WDR24, RBBP4, UQCRC1,
PNPT1, DCLRE1B, NUP37, CDX2, ARGFX, SPTLC1, UBR5, SKP1, PRMT1, AQP7, PPIA, CTBP2, CD1D, GPX8, NIPAL2, CIAPIN1, MRPL36, ATXN7L3, CEP131, TUBGCP6, CLK2, ZBED11, UQCRC2, SKAP1, CTNNBL1,
TARS2, PRPF18, PSMB7, ZC3H18, OR7A10, LYRM2, DNAJC11, ADAR, MRPS30, MZF1, TICAM2, MSTO1, KIF2C, YEATS2, KIF18B, CPSF3, ILF3, REV3L, JMJD6, CXXC1, COX6C, RANGAP1, UBE2Z, FAF2, MRPS28,
NUP62, CCDC30, TRIM9, DCTN3, NVL, CENPN, CEBPB, CACNB1, RPP30, ESPN, MGA
